# SA-90377

Organism: Homo sapiens
Source: Enrichr library LINCS L1000 Chem Pert Consensus Sigs
Set type: genes differentially expressed after treatment with a drug or compound
Resource: https://maayanlab.cloud/sigcom-lincs/#/Download

Up-regulated or higher (246):
ABCC3, ACAT2, ACO2, ADAM28, ADAP1, ADIRF, AGBL5, AHNAK2, AHR, AIF1, AK4, AKR1B10, AKR1C1, AKR1C2, AKR1C3, ALDH3A1, ALDOA, ALOX5, AMACR, AOC3, AQP1, AREG, ASPN, ATP8B4, AZGP1,
BASP1, BEX1, CALML4, CASP1, CASP2, CCL19, CCL21, CCND1, CCNF, CD36, CEACAM5, CEACAM6, CENPU, CES1, CFD, CGA, CH25H, CHRDL1, CLEC10A, CLEC3B, CLIC2, CLIC4, CNN1, COL10A1, COL14A1,
COX7C, CPA3, CPE, CRELD2, CRIP2, CRYBG1, CSTA, CTSE, CX3CR1, CXCL13, CXCL14, CXCL9, DDX3Y, DES, DHCR24, DHCR7, DIAPH2, DNAJC12, DNASE1L3, E2F2, EAF2, EBP, EEF1A2, EEF1D, EIF1AY,
EIF5A, EPHA3, EPS8, F12, FADS1, FASN, FERMT2, FGF13, FHL1, FILIP1L, FLT3, FOXA1, FRZB, GAREM1, GAS6, GGT1, GPX2, GPX3, GUCY1A1, HEY1, HMGCS1, HPGD, HPRT1, HSD17B2, HSD17B7,
HSPB8, ICAM1, IGFBP5, INAVA, ITGA8, ITGB4, JCHAIN, JPT1, KAT8, KCNAB1, KCNMB1, KDM5D, KLK2, KRT18, KRT20, LAMB3, LAP3, LDB3, LGALS4, LMO3, LMOD1, LSM5, LST1, LY86, MAFB,
MAP2, MAP3K8, MAP7, MAPKAPK3, MARCKS, MCAM, MCTP1, MGP, MSMB, MSMO1, MYBPC1, MYH11, MYL2, NDNF, NEBL, NGRN, NKX3-1, NOL3, NPY1R, NR2F1, NSDHL, NTRK2, NUP85, OLFM1, PAK1,
PDLIM3, PHLDA2, PIEZO2, PIP, PKP3, PLA1A, PLA2G4C, PLAU, PLEC, PLK1, PLN, PLVAP, PNMA2, POPDC2, POU2AF1, PPIF, PPL, PPP1R1A, PRELP, PRKCB, PSCA, PTBP2, PTEN, PTGER2, PTHLH,
PTP4A3, PUF60, PYCARD, PYGB, RAB32, RABEP2, RGS5, RNASE6, RNF128, RNF167, RPA3, RPS4Y1, RUFY3, SCD, SCGB2A2, SCO2, SDC1, SELENOP, SEMA3F, SERPINB5, SFN, SFTPA2, SFTPB, SFTPC, SH3BGRL,
SLC25A28, SLC26A3, SLC38A1, SLC67A1, SLC6A15, SLITRK5, SMPDL3A, SORBS1, SOX11, SOX9, SPARC, SPARCL1, SPINK1, SPOCK1, SQLE, STK39, STN1, SYNM, TFF1, TFPI, TGFB1I1, TIMM9, TKT, TLE1, TLE4,
TLR4, TMT1A, TNNT1, TPSAB1, TPSB2, TRIM14, TRIM29, TSPAN4, TSPAN7, TSPAN8, TUBA1A, UGDH, UPK1A, UPP1, USP9Y, UTP14A, VCAM1, VWF, XBP1, ZBTB18, ZCCHC24

Down-regulated or lower (249):
ACTN4 ACTR2 ADA2 ADAM10 ADD3 ALAD ALB ALOX5AP AMPD3 ANP32E ANXA3 APBB2 APMAP APOBEC3B ARHGEF3 ARMCX2 ASNS ASRGL1 ATF3 ATP2B4 B3GNT2 BCAT1 C5AR1 CA8 CADM1
CAMP CAPNS1 CCN1 CCR7 CD14 CD164 CD40 CD9 CDC25B CDC42 CDC42SE1 CEMIP CFI CHI3L1 CKAP4 CLC CLDN10 CLEC5A CMTM6 CNN3 COG5 COL6A1 COL6A2 CPM CSGALNACT1
CTSB CTSZ CTTN CXCL5 CXCL8 DDX21 DLC1 DOCK9 DRC9 DSG2 DSP DUSP10 DYNC1I1 EGFL6 EHF EIF1AX ELANE ELL2 EMP1 EMX2 ENO2 ESR1 EYA2 F3 FAM3C
FBLN5 FBN1 FOLR1 FOXG1 FXYD5 FZD6 GALNT12 GATA6 GNLY GPX7 GRAMD1C GRAMD2B HK2 HLA-B HOOK2 HOXB6 HOXC6 HP HSP90AA1 ID1 ID3 ID4 IFITM2 IFT81 IKZF1
IL6ST ITGA6 ITK KCND3 KIF1B KIT KLF9 KLK8 KPNB1 KRR1 LAMA4 LAMP5 LAPTM4B LBH LCN2 LEF1 LIMA1 LMO4 LPXN LRRN3 LTF MAGEA1 MAGEA12 MAGEA3 MAGEA4
MAGEA6 MECOM MFAP2 MFSD12 MLLT3 MMP9 MPPED2 MSX1 MT1E MT1F MT1G MT1H MT1HL1 MT1M MT1X MT2A MUC16 MUC4 MUC5B MYO6 NCALD NFATC3 NLRP2 NME5 NOTCH2
NR1D2 NR4A1 NR4A2 NRP1 OGDHL PAK6 PAPSS2 PBK PDGFRA PDP1 PDZD2 PDZRN3 PECR PEG10 PEG3 PLAUR PLCB1 PODXL PPP6C PRAME PRKAR2B PROM1 PRPF4 PRSS21 PRUNE1
PTCH1 PTGES PUDP PXDN QPCT RAB25 RASGRP1 RBP1 RCAN1 RCN2 REEP5 RESF1 REXO2 RFTN1 RGCC RGS2 RHOB RHOBTB3 RRS1 S100A11 S100A8 SCG5 SCGB2A1 SDC2 SELENBP1
SELL SERINC5 SERPINA5 SERPINE1 SFRP1 SH3BGRL3 SH3YL1 SHROOM2 SIK1 SLC26A2 SLC2A3 SLC39A6 SLC4A4 SLPI SMC1A SMYD2 SNCAIP SNRPB SORBS2 SOX17 SRP72 ST14 STXBP6 TASP1 TCIM
TFAP2C TFRC TGFBR3 TM6SF1 TMEM230 TMEM267 TOB1 TPD52L1 TPM1 TPM4 TSEN2 TSPAN6 TWIST1 TWSG1 UBA1 UQCRFS1 VTCN1 WAC WFDC2 WIF1 YME1L1 ZIC1 ZNF331 ZNF586
